Set: CPC014 VCAP 24H-BRD-K64857848-10.0
Species: Homo sapiens
Database: Enrichr library LINCS L1000 Chem Pert
Set type: genes differentially expressed after treatment with a drug or compound
Resource: https://clue.io/

Up-regulated or higher (90):
- ABCC6 (ATP binding cassette subfamily C member 6)
- ABCC8 (ATP binding cassette subfamily C member 8)
- ACKR4 (atypical chemokine receptor 4)
- ACOX3 (acyl-CoA oxidase 3, pristanoyl)
- ADH5 (alcohol dehydrogenase 5 (class III), chi polypeptide)
- ALDOB (aldolase, fructose-bisphosphate B)
- ALG13 (ALG13 UDP-N-acetylglucosaminyltransferase subunit)
- ANKRA2 (ankyrin repeat family A member 2)
- APLNR (apelin receptor)
- APLP1 (amyloid beta precursor like protein 1)
- APOE (apolipoprotein E)
- APPBP2 (amyloid beta precursor protein binding protein 2)
- ARF3 (ARF GTPase 3)
- ARHGAP28 (Rho GTPase activating protein 28)
- ARID1A (AT-rich interaction domain 1A)
- ATP2B1 (ATPase plasma membrane Ca2+ transporting 1)
- AURKB (aurora kinase B)
- BEST2 (bestrophin 2)
- BMP15 (bone morphogenetic protein 15)
- C4BPA (complement component 4 binding protein alpha)
- CA12 (carbonic anhydrase 12)
- CACNA1D (calcium voltage-gated channel subunit alpha1 D)
- CACNB2 (calcium voltage-gated channel auxiliary subunit beta 2)
- CALU (calumenin)
- CAMK2B (calcium/calmodulin dependent protein kinase II beta)
- CCDC22 (CCC complex scaffolding subunit CCDC22)
- CCR1 (C-C motif chemokine receptor 1)
- CEP104 (centrosomal protein 104)
- COQ2 (coenzyme Q2, polyprenyltransferase)
- CRHR1 (corticotropin releasing hormone receptor 1)
- CRISP1 (cysteine rich secretory protein 1)
- DNAH6 (dynein axonemal heavy chain 6)
- DNASE1L3 (deoxyribonuclease 1L3)
- DNMT3L (DNA methyltransferase 3 like)
- DSC2 (desmocollin 2)
- EGFR (epidermal growth factor receptor)
- EI24 (EI24 autophagy associated transmembrane protein)
- EIF4G3 (eukaryotic translation initiation factor 4 gamma 3)
- ELSPBP1 (epididymal sperm binding protein 1)
- EMG1 (EMG1 N1-specific pseudouridine methyltransferase)
- EZH1 (enhancer of zeste 1 polycomb repressive complex 2 subunit)
- FGA (fibrinogen alpha chain)
- FOXC2 (forkhead box C2)
- GCFC2 (GC-rich sequence DNA-binding factor 2)
- GOLGA1 (golgin A1)
- GRIK5 (glutamate ionotropic receptor kainate type subunit 5)
- HIRA (histone cell cycle regulator)
- HLA-DMA (major histocompatibility complex, class II, DM alpha)
- IDH2 (isocitrate dehydrogenase (NADP(+)) 2)
- IL4R (interleukin 4 receptor)
- IL6ST (interleukin 6 cytokine family signal transducer)
- ITPR1 (inositol 1,4,5-trisphosphate receptor type 1)
- KAT7 (lysine acetyltransferase 7)
- KCNN1 (potassium calcium-activated channel subfamily N member 1)
- KHDRBS3 (KH RNA binding domain containing, signal transduction associated 3)
- LIG3 (DNA ligase 3)
- LMF2 (lipase maturation factor 2)
- MAPKAPK2 (MAPK activated protein kinase 2)
- NABP1 (nucleic acid binding protein 1)
- NOTCH1 (notch receptor 1)
- NOX4 (NADPH oxidase 4)
- OTUB1 (OTU deubiquitinase, ubiquitin aldehyde binding 1)
- PCGF2 (polycomb group ring finger 2)
- PKP3 (plakophilin 3)
- PLCB3 (phospholipase C beta 3)
- PNLIPRP2 (pancreatic lipase related protein 2 (gene/pseudogene))
- PNP (purine nucleoside phosphorylase)
- PPP1R16B (protein phosphatase 1 regulatory subunit 16B)
- PRKAR1A (protein kinase cAMP-dependent type I regulatory subunit alpha)
- PRKCQ (protein kinase C theta)
- PRPH (peripherin)
- PRSS53 (serine protease 53)
- PRY (PTPN13 like Y-linked)
- PSMD9 (proteasome 26S subunit, non-ATPase 9)
- QKI (QKI, KH domain containing RNA binding)
- RAB3GAP2 (RAB3 GTPase activating non-catalytic protein subunit 2)
- RAD50 (RAD50 double strand break repair protein)
- SIRT3 (sirtuin 3)
- SKP1 (S-phase kinase associated protein 1)
- SORBS3 (sorbin and SH3 domain containing 3)
- SPAG7 (sperm associated antigen 7)
- STK10 (serine/threonine kinase 10)
- TAF1A (TATA-box binding protein associated factor, RNA polymerase I subunit A)
- TAF1D (TATA-box binding protein associated factor, RNA polymerase I subunit D)
- TAX1BP1 (Tax1 binding protein 1)
- TMCO1 (transmembrane and coiled-coil domains 1)
- TMEM230 (transmembrane protein 230)
- TPI1 (triosephosphate isomerase 1)
- WASHC3 (WASH complex subunit 3)
- ZNF586 (zinc finger protein 586)

Down-regulated or lower (107):
- ABCA4 (ATP binding cassette subfamily A member 4)
- ABHD17A (abhydrolase domain containing 17A, depalmitoylase)
- ACSBG1 (acyl-CoA synthetase bubblegum family member 1)
- ACSL5 (acyl-CoA synthetase long chain family member 5)
- ACTR5 (actin related protein 5)
- ADGRE3 (adhesion G protein-coupled receptor E3)
- AHNAK (AHNAK nucleoprotein)
- ALX3 (ALX homeobox 3)
- ANAPC5 (anaphase promoting complex subunit 5)
- ARF1 (ARF GTPase 1)
- ASGR1 (asialoglycoprotein receptor 1)
- ATG4B (autophagy related 4B cysteine peptidase)
- ATOX1 (antioxidant 1 copper chaperone)
- ATP2A3 (ATPase sarcoplasmic/endoplasmic reticulum Ca2+ transporting 3)
- ATP6V1D (ATPase H+ transporting V1 subunit D)
- AURKA (aurora kinase A)
- BLCAP (BLCAP apoptosis inducing factor)
- BNC2 (basonuclin zinc finger protein 2)
- C19orf53 (chromosome 19 open reading frame 53)
- CABIN1 (calcineurin binding protein 1)
- CAPN2 (calpain 2)
- CASP3 (caspase 3)
- CCT5 (chaperonin containing TCP1 subunit 5)
- CD47 (CD47 molecule)
- CD81 (CD81 molecule)
- CDHR1 (cadherin related family member 1)
- CETN3 (centrin 3)
- CISD1 (CDGSH iron sulfur domain 1)
- CLIC3 (CLIC family member 3)
- CLINT1 (clathrin interactor 1)
- CLK4 (CDC like kinase 4)
- CLN3 (CLN3 lysosomal/endosomal transmembrane protein, battenin)
- CR2 (complement C3d receptor 2)
- CRISP3 (cysteine rich secretory protein 3)
- CRK (CRK proto-oncogene, adaptor protein)
- CROCC (ciliary rootlet coiled-coil, rootletin)
- CTTN (cortactin)
- CYP1A1 (cytochrome P450 family 1 subfamily A member 1)
- DGKA (diacylglycerol kinase alpha)
- DPP6 (dipeptidyl peptidase like 6)
- DYRK1A (dual specificity tyrosine phosphorylation regulated kinase 1A)
- EDA (ectodysplasin A)
- EED (embryonic ectoderm development)
- EFCAB14 (EF-hand calcium binding domain 14)
- EFHD1 (EF-hand domain family member D1)
- EIF1 (eukaryotic translation initiation factor 1)
- ENAH (ENAH actin regulator)
- EP300 (EP300 lysine acetyltransferase)
- FABP7 (fatty acid binding protein 7)
- FBN1 (fibrillin 1)
- FBXO11 (F-box protein 11)
- FCGR2C (Fc gamma receptor IIc (gene/pseudogene))
- FERMT2 (FERM domain containing kindlin 2)
- FGFR2 (fibroblast growth factor receptor 2)
- GART (phosphoribosylglycinamide formyltransferase, phosphoribosylglycinamide synthetase, phosphoribosylaminoimidazole synthetase)
- GLRX3 (glutaredoxin 3)
- GNA11 (G protein subunit alpha 11)
- GOSR2 (golgi SNAP receptor complex member 2)
- GPATCH1 (G-patch domain containing 1)
- GPR161 (G protein-coupled receptor 161)
- GUF1 (GTP binding elongation factor GUF1)
- HGF (hepatocyte growth factor)
- HNRNPH3 (heterogeneous nuclear ribonucleoprotein H3)
- HOXA11 (homeobox A11)
- ICA1 (islet cell autoantigen 1)
- IGFALS (insulin like growth factor binding protein acid labile subunit)
- IGSF3 (immunoglobulin superfamily member 3)
- IPPK (inositol-pentakisphosphate 2-kinase)
- ITCH (itchy E3 ubiquitin protein ligase)
- JADE2 (jade family PHD finger 2)
- KARS1 (lysyl-tRNA synthetase 1)
- KLHL27 (kelch like family member 27)
- KPNA6 (karyopherin subunit alpha 6)
- LYRM1 (LYR motif containing 1)
- MBNL2 (muscleblind like splicing regulator 2)
- MISP (mitotic spindle positioning)
- MSH6 (mutS homolog 6)
- NIPSNAP1 (nipsnap homolog 1)
- NPEPL1 (aminopeptidase like 1)
- NR4A2 (nuclear receptor subfamily 4 group A member 2)
- NUP210 (nucleoporin 210)
- PKLR (pyruvate kinase L/R)
- PLA2G2E (phospholipase A2 group IIE)
- PRKACA (protein kinase cAMP-activated catalytic subunit alpha)
- PROS1 (protein S)
- PSMG1 (proteasome assembly chaperone 1)
- PTMA (prothymosin alpha)
- RBM6 (RNA binding motif protein 6)
- REEP4 (receptor accessory protein 4)
- RFX5 (regulatory factor X5)
- RPA1 (replication protein A1)
- RPL39L (ribosomal protein L39 like)
- RREB1 (ras responsive element binding protein 1)
- SHB (SH2 domain containing adaptor protein B)
- SHLD2 (shieldin complex subunit 2)
- SMNDC1 (survival motor neuron domain containing 1)
- SNTB2 (syntrophin beta 2)
- SPTAN1 (spectrin alpha, non-erythrocytic 1)
- TMEM165 (transmembrane protein 165)
- TMEM242 (transmembrane protein 242)
- TRAPPC6A (trafficking protein particle complex subunit 6A)
- UBE3B (ubiquitin protein ligase E3B)
- UBE3C (ubiquitin protein ligase E3C)
- VAT1 (vesicle amine transport 1)
- WNT7A (Wnt family member 7A)
- WSB2 (WD repeat and SOCS box containing 2)
- ZMYM2 (zinc finger MYM-type containing 2)
